TECR
Homo sapiens, CM4AI KOLF21J CRISPRi Gene Perturbation Atlas, Harmonizome

Up-regulated genes (377):
ABCA2, ABCA9, ABCC3, ACE2, ACTG2, ADIRF, ADORA3, AHDC1, AHNAK2, AHSP, AKR1C3, ANKFN1, APBB3, APCDD1L, APOLD1, ARHGEF11, ARHGEF25, ARMC3, ARPC1A, ARRDC2, ART3, ASB16, ASPN, ATP10B, BARX1,
BEST3, BICD1, BLOC1S3, BTNL2, C13orf46, C16orf86, C19orf18, C19orf73, C22orf15, C22orf42, C2CD2L, C2orf72, C6orf118, CABLES2, CACNA1F, CACNG6, CALHM6, CAMK2A, CCDC134, CCDC152, CCDC172, CCDC60, CCK, CD177, CD1D,
CD247, CD47, CD48, CD80, CDHR1, CER1, CFAP57, CFAP70, CHRM3, CHRM4, CKM, CLDN16, CLIP4, CLVS2, CNOT11, CNOT2, COG2, COL9A2, COMMD3, COP1, COQ5, CPM, CPN1, CSRNP1, CTSF,
CYP2E1, CYP2S1, CYP39A1, DACT2, DCBLD1, DCC, DCLK3, DCST1, DDC, DDIT3, DDIT4L, DDX4, DIS3L2, DNAAF8, DNAJC5G, DOK7, DTHD1, DUSP26, DUSP28, DXO, DYDC1, DYNC2I1, DZIP1L, E2F4, ECE2,
ELAC1, EMC10, EOLA2, ERMAP, ERRFI1, EVI5L, EXOC2, EYS, F2, F3, FAM151B, FAM167B, FAM177B, FAM3B, FBLL1, FBLN7, FBXO15, FDXACB1, FGF16, FKBP9, FKBPL, FMNL3, FPR2, FPR3, FRS3,
GAB2, GAD1, GADD45G, GAL3ST1, GALNTL6, GLB1L2, GLP1R, GLRB, GPR108, GPR82, GRM2, GSC, GSTM3, GUCY1A1, H4C2, HAAO, HAPSTR2, HCN2, HERPUD2, HIP1R, HJURP, HLA-DPA1, HLX, HRH1, HS3ST6,
HSD17B1, HSPA1L, HTRA3, HYAL1, IDO2, IFT46, IGF1, IGF2BP2, IGFBP7, IGFL3, IKBKG, IL32, IRF5, IRF6, ITGB3, JADE2, JCHAIN, JMJD7, KCNC1, KCNG2, KCNJ13, KCNK2, KCNT2, KIAA0513, KIF19,
KIFC2, KLK13, KLK4, KLK8, KRTDAP, LAG3, LAMA4, LHFPL3, LHX8, LIG4, LILRB3, LIME1, LINGO3, LIPT1, LMAN1L, LOC112694756, LORICRIN, LRATD1, LRFN1, LRP3, LRRC39, LRRC51, LY6G6D, MAB21L1, MAN2A2,
MAOB, MAP3K6, MCAM, MEGF9, MEI1, MEN1, MFSD2B, MIXL1, MKX, MMP19, MOSPD3, MUC4, MYADML2, MYL11, MYO1H, MYO3B, MYOM3, NBPF14, NBPF26, NCR1, NEURL1, NEUROG3, NFIX, NHLH1, NIM1K,
NLRP1, NOBOX, NOSTRIN, NPIPB2, NPPA, NPR1, NRG4, NUDT19, NUP88, OAZ3, OOSP3, OPRD1, OPTC, OR10A2, OR1C1, OTULINL, OTX1, PARP10, PARP12, PAXBP1, PCDHA1, PCDHA6, PCDHB14, PCP4, PCTP,
PDE1A, PDIK1L, PENK, PEX11B, PGLYRP1, PHF12, PIGB, PITPNC1, PITX3, PLA2G3, PLAC8L1, PLEKHD1, PLEKHG4, PLSCR2, PMFBP1, POLR3G, POU3F4, PRAM1, PRELID3B, PROM2, PTK6, PTPRR, PVR, RAB3IL1, RAMP1,
RGPD1, RGPD6, RGS16, RHBDF1, RHOD, RINL, RLIG1, RNASEL, RNF166, RNF213, RPA4, RSPH9, RTBDN, RTN4RL2, RUFY4, RUNDC3A, S1PR3, SCAP, SCN3B, SERF1A, SGSM3, SHC4, SHISA3, SIM1, SIX6,
SKIC3, SLA2, SLC10A1, SLC12A1, SLC14A2, SLC22A6, SLC24A2, SLC44A3, SLC44A4, SLC47A2, SLC5A4, SLC5A9, SMIM47, SMPD2, SOD3, SORL1, SP140L, SPAG6, SPINK4, SRL, ST8SIA3, STKLD1, SYPL1, TBCD, TCL1A,
TCP11L2, TEDC2, TENM1, TEX15, TFEB, TGM2, THAP2, THNSL2, TIMM44, TM6SF1, TMC1, TMEFF2, TMEM177, TMEM255A, TMEM82, TMEM91, TMSB15C, TMUB2, TNFSF13, TNFSF4, TNK1, TOX4, TRAF3IP3, TRIM25, TRPV3,
TSHR, TSPAN16, TZMP1, UBR4, UCMA, UQCC4, UQCRHL, VSIG10L, VTI1B, WARS1, WDR64, XRCC1, ZBTB22, ZDHHC1, ZFAND2A, ZIC1, ZNF181, ZNF230, ZNF324, ZNF382, ZNF416, ZNF512B, ZNF584, ZNF70, ZNF844,
ZSCAN16, ZSWIM1
